Organism: Homo sapiens
Source: Harmonizome dataset CM4AI KOLF21J CRISPRi Gene Perturbation Atlas
Set type: gene perturbation
Association: gene-gene perturbation associations by differential expression of gene A following perturbation of gene B
Measurement: gene expression by RNA-seq

Increased expression (210):
C1QTNF12, CALHM2, MOG, ARHGAP9, CNDP1, RGN, TGM2, TMEM102, SLITRK3, TMEM81, TNMD, OR2H2, SLC26A3, LRRC25, AGT, TNFSF9, HLA-G, PIGP, CEND1, PLA2G2A, TNN, FGF19, ATR, FCGBP, SLC26A4,
ABCC3, NCAN, ALOX15, COLEC10, ZDHHC14, CPNE1, SLC6A3, USH1G, CAMK4, GJA3, EDA, OR52A5, CYP2A13, C9orf152, FSCN3, RPS6KA4, SLC28A3, CPB1, MEIKIN, S100A5, LMLN, GNRHR, C1orf141, ARSI, GYPA,
MGAM2, CNTNAP4, PDZD9, MTTP, EPB42, SKOR2, OR2AG2, LMO1, OLIG1, CRYGB, SPSB2, LOC107986837, RIPOR1, TMOD4, UNC93A, SAPCD1, GPX5, PHF14, SIM1, FMO1, GIPR, USP40, PNMA8B, NSG2, ADAMTSL4-AS2,
TNS1-AS1, REELD1, TMA7B, SMIM45, H2BC12L, GLYATL1B, RTL5, LOC124901872, CFAP119, ASB4, SPATA22, OR51M1, SCIMP, IL6, DMBX1, UROC1, HPR, THPO, CLDN2, MAP1LC3C, IFIT2, SVEP1, RUNX3, LYLDT1, LY6K,
CSF2, BEST2, NPIPB7, LRRC73, UTS2, SBSN, RASAL3, C1QTNF2, C1QL2, PCDHA3, SOWAHD, LIME1, KISS1, EMILIN3, RAB40AL, ZNF337, KLK4, UTS2R, UTS2B, APOBEC2, CHI3L2, CYS1, NPHS1, EBLN1, CLRN1,
PKHD1L1, ANKRD63, REST, HPX, AKNAD1, SC5D, C16orf78, ITGB3, ZC3H12D, TUBA1B, LDLRAD2, KLHDC1, FAM76B, ADAM12, CNGB1, SMPD3, NPM2, OR52N1, CDH26, MOS, TMPPE, SMIM18, SEZ6L, B4GALNT1, SDS,
INSM1, CTSV, LHX5, BCL2L15, IFI35, OR52N4, ZSCAN1, GLYATL3, CYP2J2, LCP2, LAMP5, LAMP3, TRPM5, ITIH2, SLC51B, UPP2, AHSG, LPO, TSSK1B, NR2F2, PRSS22, STAP1, GALNT15, TPRX1, DNAAF3,
FGF17, B3GNT9, ZNF365, STAB1, B3GNT2, GABRG1, CAPS, CSPG4, MCF2, CD177, IFI16, PTGS1, CARD6, TMC3, ETV2, GMPR2, ERAP2, ACSBG1, FGD6, MT1H, TMEM208, PPT1, COIL, VPS45, CREG1,
ZNF525, INTS6, RNF220, USP3, TRIB2, JMJD7, FOXH1, PPP1R16B, PEX14, ZNF790

Decreased expression (102):
FAT4 PTAFR SLC26A8 TEX261 EI24 RIN2 DCHS2 ELOVL2 OR3A2 MYCT1 SOX10 NAA25 INPP5J COL16A1 PLAC1 MAPRE1 BSN NT5M BMP6 NSF RAC2 GEN1 NGEF SPATA24 DEPDC5
KATNA1 CEP68 SEMA6B S100PBP HEATR6 SLC16A10 NUBP1 GAS1 MROH7 HTRA2 CDR2L ADCY7 WDR6 TMC5 TMBIM1 TTC28 CKMT1B NAV2 PCDHB16 SERPINI2 CLEC4D HPCAL4 CBLN1 IGFL4 IMPA2
FAM167A ING4 BHLHE41 REP15 IL4I1 GDF3 C7orf57 SPMIP11 MERTK PTGES GRK7 CYBRD1 ALDH1A3 VEGFD ANKRD7 RUMY1 SHD LTB4R CA3 ADGB RPAP3 LYST RNF112 NPB MEIS2
TMEM171 CYP2C8 ACOT8 PIGX COMMD3 SDR39U1 DEUP1 CXCL17 DCLK3 ARID5A CDAN1 SFTPD ZFP28 NECAB2 CACTIN DCAF12L1 NME7 SRRM4 KIAA0825 SAMD8 KCTD18 RIT2 CCDC106 NPHP1 ZNF653
H2BC18 TRPT1

Gene set: RILP
Rab interacting lysosomal protein. This gene encodes a lysosomal protein that interacts with RAB7, a small GTPase that controls transport to endocytic degradative compartments. Studies using mutant forms of the two proteins suggest that this protein represents a downstream effector for RAB7, and both proteins act together in the regulation of late endocytic traffic. A unique region of this protein has also been shown to be involved in the regulation of lysosomal morphology. [provided by RefSeq, Sep 2011] (NCBI Entrez Gene Database, 83547)
